# Nfat5-Sensitive Upregulation Cox2 Ishikawa GSE134319 1

Organism: Homo sapiens
Source: Enrichr library RNAseq Automatic GEO Signatures Human
Set type: genes differentially expressed between conditions of a GEO RNA-seq study

Up-regulated or higher (250):
KRTAP1-1, DDX11L1, GRIK4, SNX18P26, PPP1R36, H3C6, FAM151A, RPS18P9, RP11-347C12.12, MPP3, RP11-6L6.2, PAICSP1, CDC37, NPHS1, PRDM16, GABRG3, RP11-187C18.3, LMNTD1, UAP1L1, LILRA5, RP11-108O10.8, MT-ATP8, CTC-436P18.5, RP11-163E9.1, ARHGAP39,
SERPINB8, AMD1P4, NPTX1, ENTREP3, DUX4L26, HEPHL1, DPP6, RP11-15E1.6, POPDC2, LRRC32, CRIPTO3, SBF1, ITGA11, RP11-474L23.3, ALG1L9P, IRF1, KRI1, C1QTNF1, BCL9L, CACNA2D4, ATE1OSP, EIF4A1P10, NHSL3, KBTBD12, BASP1,
CT476828.5, RP11-23E10.4, PRR5-ARHGAP8, FOXP4, ZCCHC2, CHRND, ICAM2, AMD1P3, ANKRD13B, NEUROD2, ERRFI1, ADCY10, AVIL, LIPC, CTD-2574D22.6, RP11-511H9.3, ANGPT4, SWSAP1, RP11-455G16.1, ADGRG3, CYP4A22, AP003419.11, MYRFL, BICRA, DAPK3,
RPS10-NUDT3, IKBKGP1, SRRT, ARHGAP45, STX1A, AC004980.10, DOT1L, CTSE, ANKUB1, KBTBD11-OT1, SLC5A5, ATG9B, ERAS, FBRSL1, CTAGE6, ERF, FGD5, HIPK4, KRT8P8, GOLGA6L10, REC8, HSP90AB2P, CDK11A, KCNJ9, KLHL4,
BRD4, GSTT4, RP11-38C17.1, CAMKK1, DNPEP, RP11-479O9.3, RPL23AP47, RP11-44M6.3, TRAF4, TXK, CFAP65, RP4-701O16.5, PTPRR, SLC23A3, CCDC17, RGPD2, FHOD1, H2AB3, CTD-2651B20.4, TP53TG3C, ENOX1, PABPC1P11, AC003006.7, CRYM, RASA3,
ATP5MC1P4, SCNN1G, RP11-365F18.3, RP11-381O7.3, LRRC25, ATXN7L3, RRN3P2, MFAP5, OAS3, RP11-763B22.3, HAL, ATP6V0D2, XCR1, P2RX3, RP11-641D5.1, FITM1, CRACR2A, RP4-673D20.3, TPSB2, VIL1, GXYLT1P4, ANKRD30BP2, SEC13P1, HSP90AB7P, RP11-974F13.1,
GDPD4, EFCAB10, SEPTIN7P9, CT476828.21, DVL1, RP11-666O2.4, GMIP, PHKG1, FAM201B, ZNF114, NCOR2, RP5-864K19.6, LSMEM1, GET4, ZNF826P, BTK, MAPKBP1, B3GALT1, GTF2IP9, RNASEK-C17orf49, HR, PRSS23, RP11-235E17.5, C2CD4A, ACHE,
RP11-474G23.1, USP29, CREB5, TM4SF20, ENAM, VN1R83P, INF2, CD93, RP11-266K4.1, ADH1B, ADAMTS10, LHB, TMEM86B, PLCD4, NLRC5, LRRC39, SNAPC4, AC069368.3, FCGR2A, C4BPA, OR7E22P, PTPN23, RP11-45M22.4, RP11-331G2.6, A2M,
AXIN1, GIT1, WFIKKN2, AL356289.1, RP11-795F19.5, GUSBP3, FAM106A, ZNF316, AC129492.1, OXCT2P1, CTD-2006C1.13, NLGN4Y, NDUFV2P1, RP11-820K3.3, AC007279.2, MTND6P4, BEST2, SERHL2, RFX4, RHOQP1, RP11-162P23.2, RP3-408N23.4, PTPRH, RP1-4G17.5, CYP11A1,
HUS1B, RP5-1056L3.3, GCSAML, CAPN15, AC004556.1, AC129778.2, RP5-1021I20.4, TUBA3D, H1-4, NTNG2, SETD1A, UBE2M, CHST12, TDRD1, CTB-102L5.4, RPL12P1, FSIP1, ADAMTS16, CTSS, ADM5, SLC13A4, ZNF865, MLXIP, CLEC3A, SLC4A2

Down-regulated or lower (250):
CLIP2, RP11-651P23.4, APLNR, TEKT5, EVI2B, ISLR, NDRG1, SEC22B, ZSCAN4, RP3-382I10.7, C1QL1, AL049829.1, CTD-2302E22.5, PCSK5, TCHH, RAD9B, HSPA2, PHB1P5, RP4-665N4.4, ATP1B1, PXK, FBXO2, PHC1P1, CCDC27, OR7E128P,
RP11-666O2.5, OTP, MTRNR2L4, ANKRD20A18P, ZXDA, RP11-313J2.1, RP11-211G3.2, MTRNR2L11, OR2A7, UBA52P6, NPIPP1, GXYLT1P3, LRBA, RPS3AP5, RP5-1022E24.6, PTPRM, RPL13AP3, RP11-616K22.1, GOLT1B, PARP14, NEK10, OPHN1, HSD17B1P1, SLC25A5P1, FRG1JP,
RP11-296A18.5, HNF1A, DOCK8, CLMN, ANK1, MOV10L1, STAT5A, ZNF287, SLC5A3, ZNF709, TIGD7, NT5C1B, TMEM106B, RP11-405L18.4, PGM3, ALDH6A1, RP11-350J20.9, GBP6, HSPA6, CCNI2, CTB-159G17.4, LAMP3, ABHD17AP1, RP11-531F16.3, TMIE,
MED7, ELF5, ASNSP1, EDA2R, HIF1A, RPL6P27, GGTA2P, FAM86B2, CSPG4P5, AOC1, RP11-1070B7.1, PCDHGB5, AP000705.6, MTRNR2L10, TSNAX-DISC1, RANBP3L, IL7R, SLC6A12, MANEA, LOXL2, BNIP3P37, KRT18P7, AC092651.1, RPS24P8, SYT2,
NPM1P37, ACMSD, PRSS36, MGAT5B, SFRP5, MTRF1, MEF2B, ALDH1L2, CLNK, CATSPERE, MTRNR2L8, LDLRAD2, CSF1R, PCDH17, ARHGAP19, NEPNP, SKINT1L, UGT2B15, ZCWPW2, RP11-295H24.3, GAS2L3, RPL3P5, IL33R, CYP3A4, AC104532.2,
ALG10B, RP11-337A23.5, C5orf67, FBXO8, PRSS35, OSTN, CTD-2349B8.1, RPL32P29, RERG, SRR, LTBP1, CTD-2651B20.5, RP11-613M10.8, RGPD1, RPS3AP26, CYCSP10, AC007000.10, NOTUM, ANKRD20A3P, DCP2, MAPDA, CT45A3, RP13-672B3.2, OMG, CTD-2063L20.1,
MCHR2, ALPI, RP11-75A9.3, DDX50P1, RP11-354K4.1, KCNC1, RP11-603J24.9, EEF1A1P1, EIF3EP1, RP11-419C19.1, RP11-264F23.1, B3GALNT1, RP5-1173I20.1, RP11-536C10.10, GOLGA6D, RPSAP54, CORT, NPM1P26, AGAP13P, CIMAP1D, NBAS, EDNRB, RHEBP1, PDE4DIP, ZNF627,
UBE2SP2, LGR6, RP11-476C8.2, CNN2P9, APOOL, MTRNR2L6, CH17-478G19.2, PLPP1, DPY19L2P5, PTGS2, KIF15, SP6, SDAD1P1, SLC14A2, CTD-2542C24.2, EIF4EBP3, AC009060.2, TCEA1P2, NADK2, BMS1P16, AC079781.5, CTAGE8, CYP4A11, RP11-16F15.2, GJA9,
CTBP2P8, MRLN, PJA2, CBX5P1, GPR18, HSPB2, PHYHIPL, ZNF490, LCN15, RNASEH1P1, DDX18P1, TSC22D3, RP11-326A19.5, XKR7, NANOGP1, NTN4, FBXO16, SKP1P1, GCNT4, GJB4, MTRNR2L12, GPX8, PAEP, SERPINA1, TSKS,
CTD-2576F9.1, BRI3P1, TGFB2, DBIL5P, CNTN5, KB-1396H2.2, PLSCR2, NFAT5, RP5-874C20.7, POF1B, RP11-241F15.3, ACTG1P3, KRT42P, HNRNPA1P26, GK5, FBXO40, RP13-582O9.6, SLCO4A1, CRYAB, RBM12B, PMS2P4, RP11-347J14.4, RAD51L3-RFFL, UBA52P8, AKR1B1

Study: GSE134319
